Organism: Homo sapiens
Source: Enrichr library RNAseq Automatic GEO Signatures Human
Set type: genes differentially expressed between conditions of a GEO RNA-seq study

Up-regulated or higher (250):
ABCA4, AC012501.3, ADAM22, ADI1, AL034550.1, ALKBH3, AMIGO1, ANXA8L1, AP1S2, APLP1, APMAP, APOO, ARAF, ATP6AP2, ATP6V0A4, ATP6V0D2, ATP6V1B1, BEND7, BMP7, BOP1, C11orf86, C9orf152, CALB2, CALML5, CASK,
CAT, CCDC120, CCDC15, CCDC22, CCDC69, CD164, CD99, CDK16, CEBPA, CECR2, CELSR2, CHMP2A, CHST3, CKMT1A, CNN3, COL4A1, COL4A2, COX6C, CSF2RA, CSF3R, CTPS2, CTSD, CXXC5, CYP2R1, CYP2S1,
DCBLD1, DNAAF3, DNAJC22, DSC3, DUSP15, EBF4, EDAR, EEF1D, EFNB3, EFR3A, EGR3, EIF1AX, ELAPOR1, ELK1, EN1, ENTPD6, EPHB3, EPHB6, EPS8L1, ETFB, FGD1, FLRT3, FNDC4, FOLR1, FOXI1,
FXYD3, FXYD6, GCNT1, GJC1, GNAZ, GOLGA2P7, GOLGA6L5P, GPAA1, GPRC5C, GRAMD1B, GRINA, GRIPAP1, GTPBP6, HDAC6, HECW2, HSD17B10, HSD17B2, HSPA12A, IGFBP4, IMPA2, JADE3, KBTBD11, KCNQ1, KDM5C, KIT,
KLK1, KLK10, KLK6, KLK8, KRT10, LGALS7, LGALS7B, LHX1, LIPG, LPCAT2, LRIG1, LRP12, LRP3, LY6D, LY6E, LYNX1, MAGED1, MAGI3, MAVS, MB, MORN3, MSL3, MT2A, MUC15, MUC5B,
NDUFB11, NDUFB9, NEO1, NES, NFYB, NHS, NINL, NNMT, NPY1R, NRGN, NYNRIN, OBP2B, OLFM2, PALM, PALMD, PAN2, PC, PCSK1N, PDCD2, PDHA1, PDZD4, PHF8, PHKA2, PID1, PLAAT3,
PLCB4, PLCXD1, POLA1, PORCN, POU4F1, PPDPF, PPP1R1B, PRDX4, PREX1, PRKX, PROM2, PRXL2B, PTCHD1, PTMS, PYGB, RAP2B, RBBP7, RBM3, RCAN2, RCSD1, REEP2, RER1, RGMA, RIPOR2, RPH3AL,
RYR1, S100A6, S100A7, SASH1, SEC14L2, SELENOP, SELENOW, SEMA6B, SERPINB2, SGPP2, SIAE, SIRPA, SLC25A3, SLC25A30, SLC25A6, SLC37A2, SLC45A4, SLC47A1, SLC4A11, SLC9A3, SLCO2A1, SMAD1, SMC1A, SMO, SMPD2,
SORCS2, SPATA31A7, SPDEF, SPOCK2, SPTSSB, ST3GAL1, STAC2, SULT2B1, SYAP1, SYPL2, SYT12, SYT7, SYT8, TBATA, TCF15, TCF7, TCP1, TDRP, TFCP2L1, TFE3, TGM1, TIMM17B, TLX3, TMEM184A, TMEM218,
TMPRSS4, TMX4, TNNT1, TNRC6C, TRPV4, TSPYL1, TSR2, TTN, TWIST2, UBA1, UBQLN2, UNC13A, UNC5B, UQCRC1, USP9X, UXT, VANGL2, VAV3, VWA5A, WDR13, WDR45, WTAP, WTIP, ZNF135, ZNF275

Down-regulated or lower (250):
ABC7-42404400C24.1 ABL2 AC013461.1 ACSL4 ADIPOR1 AK4 AKIRIN1 AKT3 AMIGO2 ANKRD13C ANKRD36C ANPEP ARHGAP42 ARHGDIB ARHGEF10L ARHGEF39 ATF3 ATOSB ATP2B4 BACE2 BRWD1 BTG3 C1orf21 CA8 CACNA2D1
CCDC50 CCN1 CCNB1IP1 CDK14 CDK6 CDKN2B CDR2 CHPF CLDN1 CLIP4 CLTA COL4A5 CPHL1P CREB3 CREB3L2 CTSC DCAF10 DGKD DIAPH2 DNAJC6 DNMT3A DTX3 E2F2 EFEMP1 EGFR
ELL2 ELOVL6 EPB41L2 EPS8 ERO1A ERP27 EXOSC3 FAM219A FANCG FBXL12 FBXO10 FERMT2 FGF2 FGFBP1 FN1 FNDC3A GADD45A GALNT3 GALT GASK1B GATA2 GATA6 GBA2 GBP1 GJA5
GLS GNAI1 GNE GNG12 GRAMD2B GRHPR GRIK2 GUCY1A1 H2AC6 HDLBP HES4 HIF1A HLA-F ICAM1 IER5 IFIT3 ISG15 ISYNA1 ITGB6 ITM2B JADE2 JAK1 JPH1 KCNS3 KCTD20
KIAA0040 KLHDC3 KPNA6 KRT4 LAMB3 LAMC1 LAMC2 LDLRAD4 LEPROT LIMA1 LONRF3 LPGAT1 LRCH1 LURAP1L LY6K MAFF MAP1B MAST2 MDK MELK MET MGP MICB MORF4L2 MR1
MRPS21 MSN MTF1 MTF2 NAV2 NEDD9 NEK9 NEURL3 NFIA NIBAN1 NPR2 NPR3 NR2F2 NRP1 NTN1 OCRL OLFM4 OLR1 PAM PARP2 PCDH20 PCED1B PDLIM1 PEX6 PGM1
PHLDA1 PHLDB2 PIP5K1B PKD1L2 PLEKHG4B PLPP3 PLXDC2 POLR1E POMGNT1 PPP1R18 PRPS1 PRSS23 PTGIS PTPRJ PTPRM QSOX1 RABGAP1L RADX RAI14 RALGPS2 RASAL2 RASIP1 RBFOX2 RCAN1 RERG
RFPL1 RGP1 RHOBTB3 RICTOR RIMS3 RIPOR1 RNF38 RP11-113D6.10 RUSC2 S100P SCARA3 SECTM1 SEPTIN2 SH3BGRL SHB SIGMAR1 SIM1 SKP2 SLC22A15 SLC25A21 SLC25A51 SLC2A13 SLC30A1 SLC38A2 SLC6A14
SLC6A2 SORBS2 SPART SPATC1L SPATS2L SPIRE1 SRPX2 ST6GAL1 STK40 STOML2 SUCLA2 SYTL4 TACC1 TACSTD2 TENT5A TESK1 TFPI TFPI2 TGFB2 TIPARP TLN1 TMC5 TMED5 TMEM8B TOMM5
TPM2 TRIP10 TRMT10B TSPAN2 TTLL7 TUBA4A TUBB3 TWIST1 UAP1 UBE2E2 UGT1A6 UGT1A8 UHMK1 UNC13B USP25 VCP VWA2 WASF3 ZBTB5 ZCCHC7 ZDHHC9 ZNF22 ZNF711 ZNF729 ZNHIT6

Gene list: Sequencing Shcontrol Shsash1 Mda-Mb-468 GSE140848 1
Study: GSE140848
